Organism: Homo sapiens
Source: Enrichr library LINCS L1000 Chem Pert
Set type: genes differentially expressed after treatment with a drug or compound
Resource: https://clue.io/

Up-regulated or higher (151):
AAMDC ABCF2 ABI2 ADCY2 ADRA1A AIF1 AKIRIN2-AS1 AKR1A1 AMDHD2 AP2S1 APOO ARHGAP28 ARHGEF3 ARL4D ARRB2 ARSA ASIC2 ASRGL1 ATP2B1 ATP5PO ATXN2L AURKA BAP1 BIN1 BTF3P11
C1QA C1QB C5 CA14 CANX CAPG CBS CCDC6 CCND2 CCNF CD44 CDC42EP2 CDK17 CEP104 CEP76 CHEK1 CHMP3 COL1A1 CPD CRLF2 CROCC CTRL CYP3A43 DCAF8 DDX28
DDX31 DLGAP2 DOK4 DPM2 DR1 DTNB DYRK1B EBF2 ENDOU EPS15 EPS8L1 EZH1 FBLN1 FOXO1 GABRB3 GDI2 GLP2R GMFB GNB2 GZMM H2BC4 HACD3 HADH HEMK1 HLA-DMA
HLF HSPA1L HTR5A ICOS IER3IP1 IFNA2 IFNGR1 IGKC IKBKB IKBKE IKZF1 IL16 IRF7 ITCH ITGA4 KCND3 KCNQ2 KIF2C KLC2 LAMA2 LAMB4 LAP3 LINC01565 MACROH2A1 MBTPS1
MPP3 MPZL1 MTERF3 MTMR1 MYCBP NEMP1 NPAS2 NPEPL1 NPHP4 NPM1 NPM3 NQO2 NR4A2 NRG1 NUSAP1 ODAD2 ODR4 OGFRL1 P4HA2 PAX4 PGRMC1 PLCE1 POLE2 PPIL2 PPP2R5D
PSMG1 PTMA PTPN21 QPRT RAB11A RAB3B RAD50 RAP2C REEP4 RFX1 RPAIN SLC27A3 SMNDC1 SSBP2 STUM TAF1A TBC1D1 TBXA2R TGM1 THAP11 TNFSF13 UBE2C YWHAE ZBTB38 ZNF273
ZNF83

Down-regulated or lower (198):
ABHD6, ACKR4, ACOT7, ACRV1, ADAM20, ADD3, ADGRB3, ADI1, ADO, AICDA, AKAP17A, AKR1C1, ALDH9A1, ALDOA, ALDOAP2, ALMS1, ALPK3, ANXA9, APPBP2, ARFRP1, ARHGAP15, ARHGAP26, ASF1B, ASGR1, ATF7IP,
ATP2A2, ATP6V0E2, ATXN7L1, AVIL, BAG5, BBIP1, BCL7B, BEND5, BHMT2, BLVRA, BMAL1, BNC2, C1orf56, C3, CACNA1S, CALM1, CALM3, CAMK2B, CAMSAP2, CANT1, CASKIN2, CASQ2, CCDC144A, CCL8, CCNL2,
CD1B, CD80, CDC14B, CDC25A, CDC27, CDC42, CDC42SE1, CDC45, CDC6, CENPC, CEP135, CEP97, CFLAR, CGREF1, CHD3, CHL1, CLEC1B, CLEC2B, CLEC7A, CLIC4, CLN3, CNOT3, CNOT8, COCH, COL18A1,
COPB2, CRKL, CSNK2A1, CSPG4, CTNNA1, CTSE, CYLD, CYP2C9, CYREN, DAB2, DAG1, DCAF13, DCAF16, DCK, DENR, DHX15, DICER1, DLK2, DNAH3, DNAJB2, DOCK6, DTNB, EBNA1BP2, EBP, EIF5A,
ELAVL1, ELK1, EML3, EPB41L1, ETAA1, ETFB, FAM120A, FAM135A, FAM53B, FAP, FER, FEV, FGFR3, FIS1, FOXJ1, FOXO4, FPR1, FRMPD4, GABPB1-IT1, GADD45B, GALR3, GATA1, GCAT, GEMIN7, GHR,
GJB3, GPD2, GRB14, GRIN1, GRN, GSDMD, H2AC16, H2BC8, HDGFL3, HFE, HIPK2, HLA-DMB, HOXB8, HPCAL1, HPCAL4, HRH3, HSPA1A, IFIT5, IFNA14, IFT74, IL1B, IL6, ITGAE, KCND3, KCNK15,
KXD1, LOC100170939, LRRC41, MAP2K2, MELK, METTL4, MRM2, NALF2, NOC2L, NPEPL1, NPRL2, NT5DC2, NTRK2, PCM1, PGM1, PGRMC1, PIN1, PLEKHH3, PLS1, PLSCR1, PPP1R17, PRR5, RAB4A, RADX, RETREG2,
RFC2, RPAP1, RUVBL1, SCP2, SEC61A2, SKIC8, SNHG20, ST7, SUGCT, TASL, TBX3, TEF, TES, TIMCC, TRIB1, TRIB3, TRIM2, UBE3B, WASHC4, YME1L1, ZDHHC6, ZNF232, ZNF586

Gene set: CPC005 A375 24H-periplocymarin-10.0
